Organism: Homo sapiens
Source: BioGRID ORCS
Library: Brunello (human) (CRISPRn, knockout, Cas9)
Format: Pool, positive and negative selection
Genes scored: 20114
Analysis: MaGeCK
Study: Sheffer M (2021), PMID 34253920

Hits (1821):
ISL2, BSN, ATPAF2, RAD9A, COPS2, SIGLEC12, SLC25A38, CRYM, OR5B17, ATPAF1, SRSF9, DNAAF2, RRS1, PLA2G5, IPO7, SMIM18, CDKL4, ATP2B1, SAA1, HNRNPCL4, PPARGC1B, CX3CR1, NCOR1, PITPNM2, GPR21,
BLOC1S6, WDR81, OR4D11, FBXL12, DCAF8L2, CHCHD10, PRRC1, PDCD10, CRYAB, ZNF630, RIBC2, FOXI2, POLR2L, NTM, PPP1R12A, CASTOR1, DBR1, COX6A1, CASP7, ZNF475, CIAO2A, RALGAPB, ABL1, STARD13, PEBP1,
DRD1, EEIG2, USP17L25, NOL8, ATP13A1, VPS54, DNAJB4, MTMR14, BEND7, KAT5, C6orf62, PPME1, GLYR1, MICOS13, C8orf44, ZNF286A, INPP1, APEH, SETD1B, KATNA1, CAMSAP3, HERC4, GATA1, PIP4P1, GC,
SDF2L1, MYCL, DIRAS3, SLC25A4, XYLT1, LENG1, CEP170B, MRPL55, GAS2, PAGE4, ORC6, TVP23A, RCBTB2, WAPL, ITIH4, LFNG, PARP2, MAPT, KLHL10, LPAR3, TEX29, MED7, CTAGE1, ANKRD34B, YWHAH-AS1,
HOXD10, GEMIN5, NRG3, HPSE2, H3-5, SCFD1, CWC27, BGN, C5AR2, SAMD4A, AVP, GPRIN2, NCR3LG1, ARPC5L, BAG2, MYH4, PKHD1L1, PCDHGA7, ASL, MREG, DUSP11, SLC35C1, SEC16A, EIF2A, BNC2,
TP53I13, MED16, CUL1, RASGRP1, WDR19, PGLS, GIN1, SFXN2, PVR, RBL2, OXTR, COX20, SYNPR, SLC39A10, FAF1, HPR, MED23, REG4, EVPL, RTP3, ZNF688, HIBADH, NDUFS6, LYAR, PPP2R5D,
NPTX2, EIF5, H4C5, GTPBP10, RIF1, SLC35B3, PLRG1, CRY2, NBPF11, SULT1C2, NT5C3B, CEL, COX6B2, ARSF, C14orf132, PANK1, TMEM38A, KCNA7, CEP152, MLANA, LIN9, NLRP12, CMTM4, ZNF559-ZNF177, TMCO1,
HIC2, IFNA17, ZWINT, ZNF677, TOP1, KLHDC8B, THSD4, BKGD, EBF4, NDUFAF5, YPEL5, KRTAP19-5, CLDN24, RBM15, CYP4A11, PGP, KLRC4-KLRK1, EHF, LRTM1, RLBP1, ALCAM, UBE2E2, SOFU1, TEX10, UBL4B,
SPINT2, PELI3, ADISSP, HTR5A, CLCN6, TADA1, TMEM179B, C19orf25, WDR45, TRIM26, OR7E85BP, KREMEN2, GCC1, TMEM154, LGALS4, VPS18, POGLUT1, NOS1, MEOX2, SLC16A14, TBC1D31, TSLIG3C, SMIM22, TMEM132A, ATP2C1,
TIPRL, TCEA3, RPL3, HEY2, SHCBP1L, BMP3, CYFIP2, ATL3, PUM2, OR4A5, LRWD1, GMNN, FBXO42, PKDCC, CYB5R3, MISP3, ACSM4, SPTBN1, IRAK1BP1, PGM2, RAB3A, HBEGF, CD68, EZR, IFNW1,
CNOT8, ARAP3, PRPH, TTLL3, ZNF606, MED13, LRRFIP2, CMYA5, LRATD2, FMO1, NR1I2, GIMAP1, PNRC2, HTN3, SHTN1, PIP5K1C, NAGPA, RNF34, CRHR1, OR6V1, SPATA20, EYA2, ABCF1, GPR137, KCNMB4,
SLC25A39, LYPD8, SLC25A30, MON1B, RNF139, FBXO43, ZNF655, CDC123, RPL10L, RRP7A, RSPH4A, OXSR1, KANK3, SYTL3, MVB12A, SPDYA, SAXO1, NCF4, GNAT2, NCK2, SPAG1, LRRC58, NEDD9, ZNF780B, COMTD1,
SPRY1, NAA16, HTN1, COXFA4L3, FOLH1B, GSTM1, PGRMC2, LDLR, OR4F17, PRSS23, ELOA3DP, APOL5, GGCX, TRIM14, TRDN, PTEN, ZNF787, SV2B, MC2R, HAPSTR1, MTMR10, ZFAND1, CT55, C19orf84, DPP3,
ERCC4, TNFRSF1A, AFF3, PPP1R37, MRPL36, GPR132, GDF6, IFNA5, SOX30, TRIM10, TAF6L, AKT1S1, CDC5L, CRH, ZW10, CASP6, GCAT, RAD23A, LAD1, CASP8, ZNF425, LRRC18, INPP5K, IZUMO1R, IGSF9B,
ADCY7, CXorf38, PLIN4, SPINT1, ATOH8, N4BP2L2, GMFB, PHLDB3, OR4F16, CRYGD, TMEM145, ABLIM1, ARIH2, SVEP1, GOLGA8H, DPP9, MYL3, NPAS2, ATG7, PNLDC1, ZGLP1, CLEC3B, RND3, EID3, SLURP1,
WDR41, MEP1B, MOK, LTC4S, RGS21, ASCL3, LINC02898, SEMA3C, CDSN, ARHGAP36, TAS2R16, ERBIN, RPS6KA4, ATN1, OR2J2, CR2, C1orf116, GLOD4, RBMY1A1, RGPD3, FARP1, FOXD4L1, ABCA2, SLN, UBE2Z,
DTX4, ZFAND4, MBD6, TLK1, SAT1, OR6C70, ANKRD31, DNAJC24, PPRC1, PPP2CA, C20orf202, BSX, PLEKHM2, SMR3B, ENTPD7, MARK3, SPATA2, CSN2, CEP72, CA4, GLB1L, RSPO2, GANC, NFX1, ELN,
AQP2, HHIPL1, PDIK1L, RFX2, SPACA7, TBC1D10C, DTD2, BCAP31, NIPSNAP3B, NELFA, LRCH4, NDFIP2, NFASC, TUBG1, OSBPL2, CARD9, DNAH6, TEX55, CD5L, RENBP, LY9, BHLHE41, GP1BB, TM9SF4, ASB17,
CHST3, LMO2, SLC10A4, STX3, CDC42, HSCB, NANP, BBX, MRPS28, FCGR3A, ISOC2, RAB5B, ABAT, CIRBP, HAUS5, DEPDC1, IFIT5, NADK2, STX16, LARP7, ROR2, SETD3, IRF2BPL, PLAGL1, SELENOF,
WWC1, TRIM64, TRAM2, FCGR2A, PBX2, RPS6KC1, MYO9B, LPCAT4, ADPRS, POU6F1, MYOM3, CNGA1, SWT1, ACSL3, DHRS3, AHCYL1, SPATA31G1, NAXD, SHANK2, ELAVL3, TMEM174, ZNF398, TXLNG, PTGR2, NHLRC2,
MIR1915HG, OTX1, ALDH1A2, TCF7L1, MARK4, GARRE1, STX4, DNAJB6, PID1, ZSCAN9, TAGAP, IL12A, GPANK1, MEI1, HLF, OSCP1, THAP11, KCNA5, TAS2R9, GJB1, IRX6, DIO1, CUL5, TP73, PDE6H,
ARMC1, MTM1, MATCAP1, ROPN1, NR2F1, TAF1C, ATP10B, HHAT, MINAR1, NDUFC2, MYL2, SPHK2, GRK2, PROC, FMR1, TAS2R5, ACP2, CLK3, BPGM, GATM, NAALAD2, SLC25A17, CYP11B1, CDC20, WNT10A,
MERTK, SLC37A1, LINC03042, SRGAP1, OR4K1, E2F8, C17orf100, OR2AE1, CLECL1, ZNF823, MCOLN2, TAF11, RARRES1, RASL12, FEM1C, SUMF2, WLS, AQP10, RUSC2, GOLGA6L9, TMEM8B, PPFIBP2, TDRD1, HCAR1, MLLT6,
SLC2A3, VCX2, OSBPL8, NEBL, TMEM200A, PALM2AKAP2, PER1, KRT6B, SLC13A1, IGF1R, TUT7, PBX1, UBE2R2, TMEM9, NLRX1, GRAMD4, SMG8, EWSR1, ICAM1, PCNX4, SUPT20H, IRF9, WNT7B, WDR17, ZSWIM1,
EFNA5, HPF1, TCIM, CAT, CYP2S1, TTC31, C21orf140, MRGPRF, ESR2, MAMLD1, CTH, PDK2, RIN1, GALNT16, SERPINB1, MOB4, BTNL9, RTN2, CCDC32, C1orf21, TMPRSS11F, RPTOR, FRYL, POFUT3, TMEM177,
GATA5, XKR3, DKK3, CYP2C9, CT83, HCFC2, NDEL1, KRT35, ZBED6, CTNND1, CIBAR1, STK31, F7, MS4A4A, MCF2, ZSCAN26, SIRAL2, TASOR2, ASB16, UBQLN2, CRABP1, ODAD2, HPS5, SLC9B1, CD70,
GALC, TPSAB1, MAP1A, FAR1, TIMM50, GRM5, GBP4, LTF, MEMO1, KRTAP10-2, CSF2RA, TYW1B, OR4A15, ARF4, CCNG1, TMEM263, HNRNPH1, TRPC7, FAM170B, EMILIN3, CDH13, PKD2L1, TMPRSS11D, CAMK2A, CMPK1,
CXCL11, ARHGAP26, TMEM141, KHSRP, GOLGA7, MBTPS1, PLTP, PYM1, C7orf25, GDF7, OR5T2, OR2L13, F2RL2, OR2M4, STPG1, SLC17A5, HERC5, WFDC13, PLEK, GRHL3, TMEM158, ABTB2, ERF, DUSP4, EFHD1,
DDB2, TRAF3IP3, UBXN4, NFIL3, CFDP1, DLGAP3, WDR6, CD1B, PTPN18, OSTM1, MBD2, OR5I1, ZNF90, BTBD1, RIT2, AIMP1, RASSF6, CNGB3, DNALI1, SPIN4, CSGALNACT1, LGALS9, GDF5, UNC45B, EXD3,
SEMA5A, TTLL4, RAB11FIP2, SYCE3, METTL21C, NCKAP1, MAML1, COL20A1, GAD2, RXRG, IL10, DOK5, ZEB2, SERPINB10, FAM81B, SERPINB9, CEP97, ACTR1B, ANKRA2, IFTAP, ECPAS, MAU2, CRIPT, SLC22A9, ESS2,
ZBED4, DNAJB3P, CYP4V2, OSBPL3, NECAP2, LUZP6, CAMLG, UTP18, CFAP69, ZIC1, CLLU1-AS1, TTC7B, JAK2, CREG1, COL16A1, TNFRSF13C, MBD4, SPINK2, MED30, TTC23L, PTCD3, ZBTB12, MTA2, TMEM160, CRYL1,
CCDC86, ADGRG3, UCP1, USP22, OLFML1, ZCCHC4, CROCC, OR4L1, CBL, TEAD4, PHF2, RPS4X, LBX2, TENM2, PNLIPRP1, FMNL2, SWSAP1, ADA2, TNFRSF10A, SDK1, PYGL, SLC10A7, OR5L2, ELMO1, LY6G6F,
UBE2L3, CTSW, CHAD, SMIM12, FMN1, TMED6, HSPB1, ECHS1, GPC3, SPDYC, CPNE9, SHD, ST20-MTHFS, CARD8, GALK2, TRPM5, PLPP7, UTP14C, CPT1B, TMEM190, POTEB, BAX, C1orf185, PADI3, GAPT,
CYTH2, ATP5MC2, VHLL, CPT1C, NPHP1, WIZ, BNIP1, VSTM2B, BCL6B, ZNF33A, NAA40, PUDP, PTPRQ, IFNGR2, SCP2, DEK, HELLS, GTF2IRD1, IGFL1, OLFM2, ATXN7L1, SULT1A2, RCAN1, SMIM48, EDAR,
FRA10AC1, MT1E, DNAJC11, MBL2, ICA1, OR52B4, HLA-DQB2, THAP4, SLC6A19, MRLN, CLDN17, DAB2IP, RNF38, TPSG1, TMCC3, RPL36, GAA, ELL2, SYNE2, CACNA1G, RRAGC, ZWILCH, SLC37A3, PPCS, IAH1,
NPHS1, NRIP3, UBR4, NKAP, NUDT9, RAB11FIP3, CLTA, NFATC2IP, IKBKG, KIFC2, TINAGL1, L3HYPDH, MYRF, KRCC1, OGT, BBOF1, PCP4L1, UQCC2, SECISBP2L, CMTM7, KCMF1, DORIP1, NCMAP, SIGLEC1, CBY1,
SHOC1, OR52K1, PGBD1, DEFB129, MMP25, MGAT1, APLF, ECI1, ZG16B, LRRC3, KRT33A, P2RX5, SLC52A2, MCOLN3, ADRA2C, ZNF211, AUNIP, HOXC9, SVOP, FAM151A, MDGA2, PFKFB2, RPS3, LINC02801, NSRP1,
TMEM222, SLC35E2B, UGT1A9, LRIF1, SLC38A12, ZNF484, CCN5, PPCDC, KLHL5, ZNF26, KLF2, LGI4, METAP1, MORC2, AKNAD1, MLXIPL, NUP188, PTPN6, RAB11A, CCDC70, LDB1, PHF7, SENP2, LRRC20, KRT39,
GSDMC, GPX8, HPSE, TP53TG5, MED4, KDM1A, RNF32, LCE3C, PCDH20, CCL1, PLPPR1, EPCIP, PTGER1, SOX6, ATG10, SERINC1, RBCK1, SEC23B, MALL, DMGDH, FOXK2, PHYKPL, DBH, CEP85, POGZ,
C1orf52, UST, PCGF2, KLK13, CCDC88C, GLTPD2, DNAJC25, NIPA2, TARDBP, IREB2, AVPI1, THUMPD1, ASH2L, DENND2C, RPF1, CCNP, ENTREP3, CHGA, P2RY2, CCDC186, BAIAP2, ADCY4, LRRC26, TMEM108, DLEU7,
NMUR1, BZW1, CYP2R1, EXT1, YBX2, YDJC, RBM33, TMPRSS11E, RNF122, BCAT1, SLC15A3, GRIN2D, FCHSD1, RBM46, ZC3H3, YY2, SSTR5, NMT2, PNOC, ERP44, PODN, CCDC85C, EOLA2, BDH2, TSSK2,
MCOLN1, PKP3, KCNE3, P2RX7, ABHD11, KLHL1, CCDC160, TNFAIP3, ACOXL, MEX3B, WNK4, TRIM27, RGL2, SLC25A29, SNRNP35, KAT6B, PHOSPHO2, EXOSC6, PEPD, UTRN, APOL4, SNX31, KRTAP27-1, HBB, FBXO6,
ZNF519, SMIM14, PSENEN, TP53I3, ZNF789, CDK20, MEN1, RHOJ, ANO8, PKD1L1, KIAA2012, ICOSLG, TRIM36, MAX, TBC1D25, AQP5, RNASE7, TMEM269, FICD, GPR179, TROAP, KLHDC3, PDGFB, SFRP5, XIAP,
CD99L2, AUH, GJA8, CFC1B, TAFA2, NRG4, HSPBAP1, HOXA11, ADAMTS1, HOXB8, ZNF778, PGBD2, IFT140, MTA1, GKN2, PTPRM, TPR, MFAP2, TNPO3, TREM2, TAF2, LRRC14, SLC11A2, MTFP1, SORD,
P2RY13, FBXO9, FABP9, BRI3BP, OR5L1, FFAR2, CDC14A, LDAF1, GLG1, PDE1C, ULBP3, IFNAR2, DIS3L, PUM1, LRRC8B, AFAP1L2, MBTD1, ARMCX4, GALNT7, ZFP36, NTF3, BECN2, SPMIP2, BANF2, ITGB7,
SRP19, TSEN15, NIF3L1, BCAS3, GPKOW, ANXA1, CCNDBP1, PCDHB4, CXCR5, SURF1, CWC25, MCPH1, PTPN22, PPIL2, P2RX4, SERTAD2, PIGQ, MAP3K21, COX7A2, LBH, CSNK2A3, FURIN, MBNL1, AGXT2, AFDN,
KREMEN1, FSIP2, B3GALT1, IL18R1, GHRL, FADS3, PRIM1, SPATA6L, GARS1, CORO7-PAM16, EME2, LTBP2, HDIP1, PSAPL1, RUMY1, SNRNP27, INHBB, SS18, CD34, OR10Q1, TRDMT1, FOXL2NB, PPP2R2D, DENND2B, FOSL2,
PPA1, ULBP1, PWWP2A, PPIL1, C1orf146, FANCD2, SLC7A8, USP11, SULT4A1, HECW1, ANKAR, PACSIN1, NIBAN1, INS-IGF2, FLNB, CACNA1B, AGT, SMAD2, ZNF563, EMC1, HEATR1, KCTD2, PRR15L, CMAS, COPS7B,
PSMG2, OSBPL1A, B4GAT1, CLEC4OP, ZNF189, LRRC74A, SMIM15, HGF, LKAAEAR1, OR1A1, BRCC3, TAX1BP3, B3GALNT1, AMIGO1, DNAAF5, RNF19A, SMOX, AP1G1, SPATA21, SYNRG, TNFRSF18, DEMA1, RGS10, ZNF552, VPS29,
OR52N1, LEPR, HESX1, PIGN, BFAR, ZFP36L1, GRIK5, STOM, OR5A2, MOB3C, REC8, PIK3CD, BRIP1, CRYBA2, NEO1, RCOR1, KLK15, UTP6, CSPP1, SUCLG1, EFCAB3, ZNF638, PQBP1, LRCOL1, ZCCHC7,
H2AC17, ZC3H18, TAC4, ECSIT, HNRNPA0, TOE1, VPS35, CCT4, GFPT2, CEP57L1, INSIG1, LRRCC1, HSPG2, B2M, RAB21, WWP2, SLC75A1, FOS, NXPH3, ARF1, KDR, TADA2A, HEATR9, CCDC136, SEMA6A,
MSANTD3, ZNF423, EXOC6, TRIP6, EFCAB5, TLCD1, GPR137C, PYGO2, PDCD6, FXN, ZFP36L2, CACNA1S, PEG3, EPPK1, PEX16, YJEFN3, LINC02910, FABP3, VTI1B, TRPC5, INO80C, RFXAP, BIN1, SYNE3, ME3,
PRMT2, THOC2, HSPE1-MOB4, OSGEPL1, THOC3, ZNF219, SRCIN1, WDR27, ABCG1, TAP2, FOXN2, TMEM203, TMEM164, TRAF7, SLC29A2, ITGA6, GRK4, KRT78, EFEMP1, CYYR1, ACTN4, SPEF1, PHC1, KHDRBS1, NTHL1,
KRTAP7-1, EHD1, GHDC, PPIB, AASDH, STXBP5L, PXMP4, C1QBP, DRP2, LGALS9C, CCDC47, AP1B1, DGAT2L6, NKX2-4, TRIM46, LCE1C, LY96, ARL5A, RAB40A, MALT1, BOD1, UGP2, NANS, PNRC1, DGKG,
SLC27A6, PTF1A, OSGIN2, AZU1, SKA1, BBS5, DLGAP5, MSH2, ELOVL2, IRF2, ZNHIT1, CRBN, CD207, ZNF710, APBB1, PAPSS2, STOX2, SSB, BICDL2, UROS, ZNF331, CT45A3, UPK2, OGFR, PCDH12,
CALHM1, XG, GPX3, MGAT4B, TMEM95, MTG1, ADGRF4, NHEJ1, UGT2A2, DOP1A, SH2D3A, STMN1, OR6C2, CFAP90, POLA1, NSD2, AKAP19, AP1S3, SPRYD3, JUN, LYSMD1, RNF123, MPZL1, RAI1, SUCO,
ERLEC1, URI1, RTL10, MSN, MTRR, TBCK, DDIAS, ATOSA, CCDC59, TIMM9, TTBK1, H3C6, STARD3NL, IFNA8, QRICH2, VASN, PCBP2, OR10K2, PXN, ELK1, OSCAR, CTDSP1, LY6H, HSPA2, FNDC11,
ATM, BRAF, PHKB, CBLC, SYT14, ATP6V1B1, CLLU1, C5orf67, ZBTB9, NPAS1, EML1, CDK10, PTPN11, CYB5R1, SPINT3, UXT, ISG20L2, CENPA, CTU1, TMEM183A, TENT5D, ERICH5, C1GALT1C1, HSD17B13, RET,
TCEAL2, USP17L15, TSKU, GGT5, ROMO1, DESI1, GRWD1, FBXL18, LINC02210-CRHR1, MAP2K7, AHCY, NDUFB3, RPS29, ACTB, TF, RPA2, CMIP, OR6C68, COPS8, SRP9, MYLK3, SAMD10, CDH10, TMEM208, RYR1,
CIMAP1B, OR5D13, TMEM87B, MT1HL1, LCN2, UHMK1, TXNDC5, HSD17B12, SSBP4, ADH4, FLOT2, G3BP2, XPOT, NAV3, SLC37A2, CLDN18, RHOQ, DPH6, SYDE2, EIF5A2, WHRN, NUPR2, RCOR2, DHX35, EZHIP,
TSC22D2, DNAJC8, TSLIG3B, GNLY, DACH2, RNF146, SLC26A6, GMFG, DLGAP4, PROZ, SPANXC, RASGRF2, TMEM74B, OR4D6, PIP5K1A, PJA1, MRPL15, IRF1, BIRC3, ATG3, SLC33A1, PARS2, SYN1, PABPC1L2B, LRRC71,
FNDC5, PRKAR1B, CST7, CFAP77, CNOT10, ZMYM6, GALK1, DHX16, LCP2, LOC388436, PCED1A, DAPK2, ZC3H4, IGFL2, ITPK1, ZNF267, CDC26, GALE, MVB12B, VAC14, JMJD7, OR10AD1, RMP24, SLC35E1, PRKCSH,
PPP1R1A, FBXO38, PTGES3L-AARSD1, TULP1, DSTYK, TMOD1, TMTC3, CAPS, TWF1, MTA3, BMPR1B, AMT, RNF31, SLC6A6, BRIX1, DOHH, LCAT, CLPP, DPH2, MPDU1, RIPK1, ARFRP1, ABCE1, EIF1AD, TPRKB,
TTC27, ADAM18, SINHCAF, SMC1A, DIMT1, KLHL17, DPH5, DOLK, NHP2, NACA, NOP10, DPYD, GRHPR, VPS37D, DDX59, RBX1, TRIM72, MYEOV, DMAC2, TCF4, SLC25A5, DKC1, PTX3, TPH1, MUSTN1,
ADGRG6, FAXDC2, MRM2, HDAC3, SDHAF1, PITPNB, UBA1, VARS2, HSBP1, GRIN2B, THOC7, RPLP0, WDR46, FCGR1BP, ACYP2, WDR20, PHYHIP, STK11, ALAD, PLPP2, SYNPO2L, POU3F2, TIGD7, JAGN1, MTMR3,
DHX38, DIS3, NRP2, BORCS5, SCPEP1, GLI2, UBTF, DHRS13, SRC, STT3A, BTBD10, PDZK1IP1, CAMKK2, TAFAZZIN, PIBF1, CPD, SENP5, FAM162B, AP2A2, KLK2, TTC3, PTPRA, ZNF880, SELPLG, MGAT2,
GRM8, CGN, OR2G3, UBE2W, CABP4, SPPL2B, INTS12, DAZAP1, RHOT1, CABIN1, MS4A13, SULT1E1, GRM2, OR4F5, ARL3, PGA3, IDH1, THOC5, MAPK7, GDA, FMC1-LUC7L2, RBM26, SIRPG, CFC1, HTT,
TM6SF2, PRKRIP1, TUBB4A, GRAMD2B, NCOA5, MIS18BP1, SOS1, ZGRF1, EXTL2, FERMT1, MAP3K7, RORA, CELF1, WNT11, PSMG1, ANP32A, BEST3, ST3GAL4, EXOC2, ZSWIM6, ZNF83, ADAM9, MUC12, LAMB3, NUP54,
HNRNPA1, SNAPC5, UBXN2B, SLC17A9, ZNF324B, RAB40B, DENR, SEPHS2, MGAT4D, ANKRD53, BCAS2, ZDHHC22, FAM9A, CLDN8, ARRB2, CGRRF1, RTL9, AFMID, CRELD1, HMCN1, OPN3, PLAU, GRB10, TEC, CDYL2,
DPPA4, PLOD2, TCF7, SENP7, MOGS, TSLP, HOXA2, MET, MTX2, AFTPH, CPT1A, CHID1, TXK, ADAM17, ISG15, PFKFB4, TAGLN2, ZNRF2, PCGF1, LAMP5, ZSWIM8, PSMB3, SPTLC3, GFRA4, LUC7L2,
EXOC4, PRPF40B, TSPAN10, ZNF862, MECR, FGFBP3, HEXIM1, KLHL22, GANAB, TRA2B, HLA-C, TRIM40, ITPRID2, SRP72, RNASEH2B, CLVS1, RADX, CPED1, OSBPL11, RSBN1L, H2AC21, PARVA, NSG1, SYNJ2BP, PCNX3,
FAM241A, CNGA3, OAS2, PKN1, RBM28, TAPBP, CCT6B, USP9X, TAS2R41, DDX56, CTDNEP1, CALR, RPL23A, SEC62, MED26, PHLDA2, MYB, SDHAF2, C7, SON, DNTTIP1, SLC35A2, PDCL, SREK1, AKR1B1,
TOMM40, ENAH, RD3, MMAA, BRD1, TYK2, RLF, NUP35, CREB1, SLC40A1, ITGB5, ERAP1, G6PD, ITFG1, NLRC5, STAT2, JAK1, TAP1, HLA-E, IFNAR1, STAT1

Screen: Cancer cell response to natural killer cells in HT-29, NK (activated natural killer) cells
Genes with p<= 0.05, enriched (or depleted) sgRNA >=2, and rank of enrichment or depletion <=2,000 are considered significantly enriched|Genes with a significant positive MAGeCK score are enriched, suggesting KO of the hit gene confers resistance to NK cells, genes with a significant negative score are depleted, suggesting KO of the hit gene results in increased sensitivity to NK cells|The authors used an E:T ratio selected to kill ~50% of the tumor cells for each cell line
Cells: HT-29 (Colonic Adenocarcinoma Cell Line)
Setup: NK cell exposure, 72 Hours, NK (activated natural killer) cells
Phenotype: cell proliferation
